A549 BRD4770 10UM 24H
Homo sapiens, Enrichr library Sciplex Drug Perturbation Signatures 2025

Set type: genes differentially expressed after treatment with a drug or compound
Resource: https://jaspar.elixir.no/

Up-regulated or higher (499):
ABHD12 ACIN1 ACLY ACOX1 ACTG1 ADGRG6 AFTPH AGFG1 AGR2 AKR1B1 AKR1B10 AKR1C1 AKR1C2 AKR1C3 AKT3 ALDH1A1 ALDH3A1 ALG3 AMMECR1 ANAPC16 ANKMY1 ANKRD17 ANXA1 ANXA2 ANXA4
AOPEP AP1S3 AP3D1 ARHGEF11 ARHGEF12 ARPC4-TTLL3 ARSD ASAH1 ASXL1 ATG7 ATL2 ATP1B1 ATP2B1 ATP5F1A ATRX ATXN2 AURKA BAG6 BASP1 BAZ1A BAZ2A BCAP31 BCAS3 BCOR BLM
BMP4 BORCS5 BRIP1 BSG CALM1 CALR CANX CARMIL1 CBX5 CCND3 CCT3 CD151 CD81 CDK12 CDK6 CEACAM19 CEACAM6 CENPF CENPO CEP128 CERS2 CERS6 CFAP44 CHCHD2 CHD1
CHD9 CHORDC1 CHRNA5 CHSY1 CINP CLDN2 CLIC1 CLIP2 CLPTM1 CLU CMIP CNOT1 CNOT10 COL4A3 COL4A4 COL5A2 COMMD1 COPA COX5A COX8A CPLX2 CUEDC1 CYP24A1 DBF4B DDRGK1
DDX24 DENND1A DENND1B DENND5B DHX29 DIPK1A DNA2 DNAJC5 DNAJC7 DNM3 DNMT1 DPY19L1 DST ECI1 ECPAS EDEM3 EDF1 EHMT1 EIF3A EIF3I EIF3M ELOVL6 EMSY ENO1 ENTPD4
EPDR1 ERBB3 ERC2 ERCC1 ESYT1 EVA1C EZH2 EZR FADS2 FAF1 FAM168B FANCD2 FASN FBXO28 FILIP1 FKBP4 FLNB FMN1 FN1 FRK FRMD4A FRMD5 FTH1 FTL GANAB
GAPDH GCC2 GCLC GEN1 GMCL1 GMDS GOLIM4 GOLM2 GPAA1 GPC1 GPRC5A GPX2 GSAP GSPT1 GTF2I HADHA HDGF HECW1 HELLS HERC2 HIF1A HMGCR HMGXB3 HNRNPA2B1 HNRNPK
HSF1 HSP90AA1 HSP90B1 HSPA5 HSPB1 IFNGR1 IGF2R IGFBP4 ILF3 IMMP2L IMMT INO80D INPP4B IQCB1 IREB2 IRF2BP2 ITGA3 ITGB1 ITGB4 JAK1 JPT1 KARS1 KAT6A KATNBL1 KCTD1
KDELR1 KDM2A KIAA1549 KIAA1958 KIF14 KIF18A KIF4A KLHDC10 KMT2E KPNA2 KPNB1 KRT18 KRT19 KRT4 KRT7 KRT8 KRT81 KTN1 LAMA5 LARP1 LBR LDHA LDHB LGALS3BP LMAN2
LMF2 LMNA LONP2 LPIN1 LRIG3 LTBP4 MALT1 MAP4 MAPK6 MAST2 MATR3 MBD4 MDM2 MED27 MEF2D MEGF9 MEIS2 METTL8 MGLL MGRN1 MIS18BP1 MKI67 MORF4L1 MPZL1 MRPL11
MRPL13 MRPL30 MRPS18B MRTFA MTHFD1L MTMR2 MUC5AC MUSK MYBL2 MYO1E NAA15 NAA16 NAMPT NAT8 NCOA7 NDUFS1 NEDD9 NEK4 NELFB NEMF NFIB NME4 NOL10 NOTCH3 NPM1
NQO1 NRCAM NRP2 NSMCE2 NT5C2 NUCB1 NUP160 NUP205 OLA1 OPA3 OS9 P3H4 PALS1 PBLD PBX1 PCNA PCYT1A PDE4B PDE8A PDIA3 PDK4 PDLIM5 PDZD8 PFN1 PHACTR4
PITPNB PITX1 PKM PLCH1 PLEC PLEKHM3 PM20D1 POLA1 POLR2L PON2 PPA1 PPIL4 PPM1G PPP1R12A PPP2R5C PRC1 PRR12 PRRC2C PRTFDC1 PSMC5 PSMD1 PSME4 PTMA PTMS PTOV1
PTP4A2 PUM1 PUM2 PYGB QSER1 RAB6A RABGAP1 RALGAPA1 RANBP2 RARRES1 RBFOX3 RBM47 RDH10 REEP4 RHOQ RNF10 RNF24 RNPS1 RPL13A RPL15 RPL23 RPL27 RPL30 RPL37A RPL38
RPL39 RPL8 RPLP0 RPLP1 RPN1 RPS11 RPS13 RPS16 RPS19 RPS2 RPS21 RPS29 RPS3 RPS4X RPS6 RPS6KA3 RPS6KB1 RPS7 RPS9 RRBP1 RRP7A RSU1 RTN3 S100A10 S100A11
S100A4 S100A6 SAMD4B SAP30BP SCAF8 SCAI SCFD1 SCRN1 SEC62 SEMA4G SENP1 SEPTIN9 SETD7 SEZ6L2 SIGMAR1 SIK3 SKAP2 SLC12A2 SLC1A5 SLC31A1 SLC35D2 SLC35F5 SLC37A3 SLC38A10 SLC38A6
SLC44A1 SLC6A6 SLC7A11 SMC4 SMIM44 SMOX SNRPB SNX24 SNX3 SON SOS1 SPATS2 SPNS1 SPTBN1 SREBF2 SRFBP1 SRP54 SRSF4 SSR2 STK24 SUMF2 SUMO1 SYNGR2 SYT17 TACC1
TAF1D TAGLN2 TALDO1 TAPBP TBC1D4 TCF7L2 TENT2 TGFBI TGFBR2 THADA THOC2 THSD4 TKT TM4SF20 TM4SF4 TMBIM6 TMEM131 TMOD3 TMX1 TNFRSF10A TNFRSF1A TNFSF15 TNS4 TOP2A TOPBP1
TPD52 TPM2 TPM4 TPT1 TRAM1 TRERF1 TRIP12 TSPAN14 TTC19 TUBB TUBGCP2 TUFM TUT7 UBA1 UBB UBE2E1 UBE2O UGDH UGGT1 UHMK1 UIMC1 UNC13B UQCR11 USF3 USO1
USP14 USP47 USP48 UTP20 VIM VOPP1 VPS28 WAPL WDHD1 WWTR1 XPO1 XPR1 XRCC2 XRCC6 XYLB YME1L1 YWHAB YWHAE YY1 YY1AP1 ZNF106 ZNF407 ZSWIM5 ZZEF1

Down-regulated or lower (499):
ABCB7, ABCC2, ABCC3, ABHD2, ABR, ACBD6, ACYP2, ADGRV1, ADNP2, AHCYL2, AK1, AKAP10, AKAP12, AKAP13, AKAP9, ANK3, ANKIB1, ANKRD27, ANKRD28, ANKRD44, ANKRD46, ANO10, ANP32B, ANXA7, AP1G1,
APP, ARHGAP18, ARHGAP26, ARHGAP5, ARHGEF28, ARID1B, ARIH1, ARL15, ARL4C, ASAP1, ASH1L, ASPH, ATE1, ATF7IP2, ATP5MC2, ATXN10, AUTS2, AVL9, BAIAP2L1, BICRAL, BIRC6, BLVRB, BMPR1B, BMS1, BRAF,
BRD4, BTRC, C2CD3, CABLES1, CACNA2D1, CACNG8, CAMK1D, CAMK2D, CAMSAP2, CAPRIN1, CAPZA2, CBFA2T2, CBL, CCDC6, CCNYL1, CCSER2, CCT8, CDC27, CDC5L, CDC73, CDK13, CDR2, CENPP, CEP170, CEP290,
CEP89, CFH, CHAF1A, CHD4, CHMP1A, CHPT1, CHURC1-FNTB, CLASP2, CLINT1, CLTC, CMTM8, CNIH4, CNKSR3, CNTN1, CNTNAP3B, COA1, COG5, COG7, COP1, COPZ1, CP, CREB3L2, CRIM1, CSGALNACT1, CTBP2,
CTCF, CTNNA1, CUL4A, CUX1, CYP20A1, CYRIB, DARS1, DCTN2, DDX42, DDX56, DEAF1, DEGS1, DENND11, DENND4A, DENND4C, DHX30, DLG1, DNAH14, DNMT3A, DOCK4, DYNC1H1, EEA1, EEIG1, EFL1, EFNA5,
EFTUD2, EGLN1, EHBP1, EIF2AK4, EIF4G1, EIF4G3, ELF2, ELF3, ELP4, EML4, ENAH, EPB41L1, EPC2, ERC1, ETNK1, EXOC4, EXT1, EXT2, FAM107B, FAM13B, FAM193A, FANCC, FAR1, FBL, FBXL17,
FBXL18, FBXW11, FCHO2, FGB, FGD6, FGFR1, FHIT, FNDC3B, FTO, FUS, FYCO1, GABRB3, GAPVD1, GATAD2B, GBE1, GDNF, GFPT1, GLIS3, GNAQ, GNAS, GNPDA1, GOLGA4, GOLGB1, GOSR1, GPC6,
GPCPD1, GPRIN3, GRB14, GRB2, GSE1, GSK3B, GSR, GTF2IRD1, GULP1, HAUS1, HAVCR1, HEATR5A, HECTD4, HERC1, HERC4, HIPK2, HNRNPM, HP1BP3, HSP90AB1, IER3, IGBP1, IGF1R, IGSF11, INTS6, INVS,
IPO7, IPO9, IQGAP1, IRS2, ITSN1, ITSN2, JMJD1C, KBTBD2, KDM3B, KDM5A, KIAA1191, KIF3C, KIFC3, KLHDC4, KLHL22, KYNU, LCORL, LGALS12, LGR4, LIMD1, LIMK1, LINGO2, LIPH, LITAF, LLGL2,
LOC112694756, LPGAT1, LRBA, LRIF1, LRRC23, LRRFIP2, LUC7L, LUC7L3, LUZP1, MACF1, MAGED1, MAGI3, MAML3, MAN1A2, MAN2A1, MAP2K4, MAP2K7, MAP3K2, MAP3K20, MAPK1, MAPK8, MARCKS, MBNL1, MCTP1, MEF2A,
MINDY2, MKLN1, MLPH, MPG, MPHOSPH9, MPP3, MSI2, MYO19, MYO1D, N4BP2L2, NAA25, NCKAP1, NCOR1, NECTIN2, NEO1, NETO2, NF1, NFATC2IP, NFIA, NIPSNAP2, NME7, NPAS2, NPLOC4, NRG1, NRP1,
NSD1, NSRP1, NTN4, NUAK1, NUDCD3, NUFIP2, NUMB, NXN, OGA, OSGIN2, PACS1, PALLD, PAPSS2, PARD3B, PARP4, PAWR, PBRM1, PCDH9, PCDHB16, PCNX2, PDE3A, PDE4D, PDE6D, PGAP1, PGK1,
PHF21A, PHF3, PHGDH, PHTF2, PIK3C2A, PIKFYVE, PKN1, PKN2, PLA2G4A, PLEKHA6, PLEKHH2, PLPP3, PLS3, POC1B, POFUT3, POLK, POU2F1, PPCDC, PPM1D, PPP1R9A, PPP3CA, PPP6R1, PRELID2, PRG2, PRKAG1,
PRKCA, PRKCSH, PRKD1, PRKD2, PRPF8, PSD3, PSEN1, PSIP1, PTEN, PTGR1, PTK2, PTPN4, PTPRA, PTPRM, PXDN, QKI, R3HDM1, RAB10, RAB1A, RAB5A, RAB7A, RAD52, RALY, RANBP17, RAP1B,
RAP1GAP2, RBBP4, RBFOX2, RBM39, RBM6, RFX7, RGS17, RHPN2, RIN2, RNF115, RNF149, RNF19A, RNF213, RNF4, ROBO1, RORA, RPAP2, RPN2, RPRD2, RRAS2, RTN4, SAE1, SBF2, SDCCAG8, SEC24D,
SENP6, SGMS1, SH3RF1, SHANK2, SIPA1L1, SIPA1L3, SKIL, SLC20A2, SLC25A21, SLC35F3, SLC39A11, SLC39A14, SLC7A5, SLC9A8, SLCO3A1, SMAD3, SMAD6, SMC6, SMG1, SMOC1, SMURF2, SND1, SNRPA, SNRPD2, SNW1,
SNX1, SOCS5, SPG11, SPIDR, SPPL2A, SQSTM1, SRBD1, SRGAP1, SRPK2, SSH2, SSRP1, ST3GAL1, STXBP4, SUPT16H, SUPT6H, SVIL, SYMPK, SYT1, TANC2, TANGO6, TAOK3, TBC1D8, TCAF1, TCERG1, TERF2,
TFCP2, TFPI, THSD7A, TLN1, TMC5, TMEM165, TMEM184B, TMEM87A, TMSB4X, TNFRSF10B, TNPO1, TNRC6B, TNS3, TP63, TPX2, TRA2A, TRAF3, TRIO, TRPM7, TTC17, TTC28, TTC3, TTLL10, TTLL6, TUG1,
TUT4, TXN2, TXNRD1, UBC, UBE2K, UBE3A, ULK1, UNK, USP3, USP32, USP34, VCL, VMP1, VPS13B, VPS13C, VPS35L, WAC, WDR35, WDR59, WIPF1, WNK1, WSB1, WWC1, WWC2, WWOX,
XPO4, XRCC5, YAP1, YARS1, YIPF4, YWHAG, ZBTB20, ZBTB35, ZCCHC10, ZCCHC7, ZDHHC17, ZFAND6, ZFC3H1, ZFHX3, ZFR, ZMYM2, ZMYND8, ZNF280D, ZNF292, ZNF609, ZNF652, ZNF704, ZNF75D, ZNRF1
